ARL 17477
Homo sapiens, Harmonizome dataset DeepCoverMOA Drug Mechanisms of Action

Link: https://pubchem.ncbi.nlm.nih.gov/compound/449021
Set type: drug perturbation
Association: gene-small molecule associations by differential expression of gene following small molecule perturbation
Measurement: protein expression by mass spectrometry

High expression (99):
NDFIP1, PAH, APOB, NCOA4, CNTRL, FGFBP1, NDFIP2, TMEM59, TAX1BP1, LRP10, NBR1, TNFRSF10D, RAB36, GINM1, HMGCR, TSPAN3, RNF130, ITM2C, SCD, LAPTM4A, IFNGR1, ITM2B, PCSK9, IL6ST, HMGCS1,
MSMO1, TMEM200A, IL13RA1, GJC1, STARD4, RNF149, OSMR, SQSTM1, GJB3, SQLE, APOE, FDFT1, MAP1LC3B2, IDI1, EPHA4, LPIN1, RELT, CALCOCO2, RNF13, SLC16A6, COL1A1, LDLR, F2RL1, JAG1, BMPR1A,
TNFRSF10B, SLC38A2, TTYH3, SPINT2, APLP2, MVK, PTPRS, AREG, COL13A1, SERINC3, LSS, SGMS2, PSAP, PTTG1IP, HSD17B7, ACSS2, TMEM185B, HAS3, BMPR1B, AHNAK2, SLC20A1, KCNN4, SC5D, TACSTD2, MYRF,
ERBB3, ADGRG1, UBL3, UNC5B, MTMR4, NPDC1, CYP51A1, DHCR24, NEO1, ERG28, ELOVL6, FADS1, F2R, ACAT2, RHOB, JAK1, FGFR1, PCDH1, LINGO1, APP, LTBP3, FGFR4, SDCBP, SLC71A2

Low expression (100):
DMGDH, ALDOB, MYO7B, GPD1, ADCY10, WWC3, RETREG1, TRMT13, ALDH1L1, BCL2L12, NTHL1, SAMTOR, GK, ZC3H12C, ERI3, SCPEP1, GSTA1, KMT2B, AASS, GLA, FUCA1, ZNF548, FUCA2, DNLZ, METTL6,
ASAH1, CASP10, CLN5, CDKN3, RGN, TCTN3, TOP2A, DDX12P, SORT1, AURKAIP1, CCNDBP1, CCNB1, ODC1, SKP2, PPT1, TRAIP, SLC39A14, SACK1D, COQ9, LRRFIP1, MUTYH, PLK1, DDX11, HPSE, DNAH5,
BUB1, ZSCAN26, LGMN, SPDL1, CENPF, GVINP1, HMMR, BCORL1, ASPM, KIF20A, CEP63, NFE2L3, MGA, DUSP14, MT-ND1, ZNF670, ZHX1, OIP5, ENO1, GLRX5, ABCA13, MIS18A, CDC20, ARHGAP11A, CTSZ,
KIF2C, KLHL15, H1-6, ZNF567, CDCA2, CDCA8, CTSC, CLK1, FAM111B, SELENBP1, MUC16, NEDD4, CDC34, RRM2, AMD1, SUV39H1, ARHGAP19, NUSAP1, HES1, HJURP, AURKB, PIMREG, MRFAP1, DIAPH3, CALU
